Gene list: NRAS DEPLETION - siRNA siMut10 human GSE12445 sample 1026
Species: Homo sapiens
Database: Enrichr library Gene Perturbations from GEO
Study: GSE12445
Set type: genes differentially expressed after knockdown, knockout, mutation or overexpression of the named gene
Resource: http://www.ncbi.nlm.nih.gov/geo/

Up-regulated or higher (293):
RPLP0P6, DDIT4, SERPINH1, NDUFB5, FTL, CYP27A1, UBE2E1, BTN3A2, SNURF, CCNG1, S100A4, PIR, NDUFV1, ACAT1, BAG6, RPL10A, RPL32, RPL13A, TSPO, RPN2, EIF3H, HMGN3, MDH1, CD9, MAGED1,
MFSD12, ERP29, LYRM4, RPL21, LAPTM4B, CYTL1, PPT1, IFITM2, NDRG1, MARCKSL1, BEX3, GSTK1, ARHGEF3, NDUFB11, UBA1, SLIRP, NCALD, NPC2, PDIA6, TAX1BP1, GSTM3, RAB13, HNRNPA1P10, WASHC2C, PFKM,
RPS7, FDFT1, P4HA1, RPS3A, ERGIC3, EEF1A1, PABPC1, SNRPD2, SINHCAF, FNTA, PGM1, ENTREP3, CCL2, MKNK2, PEBP1, GDI2, PTOV1, ARID5B, NME4, HK1, TKT, EIF4A2, UBE2V1, HSPB1, HUWE1,
FAM162A, PRDX4, COX8A, RPS2, GPX4, RPS15A, NDUFA9, LMBRD1, NACA, SLC25A6, CAT, HDAC9, IMPDH2, ATP5PO, CLTC, PGK1, BSG, PSAP, MYH10, PCOLCE, TRMT112, HLA-A, CHMP2A, MIF, RPL10,
LPCAT1, RBMS1, MT2A, VPS28, RPL9, THYN1, PGAM1, KIF20A, GPI, VWA5A, CDKN2A, RPA3, OLFML2A, MT1E, ISYNA1, CFL1, TPT1, VAMP3, MT1H, UQCRB, EPHX1, TNS3, NNMT, A2M, NEDD8,
EIF4EBP1, TOMM7, SELENOW, FXYD3, PSME2, DDOST, DARS1, FBXO7, GUSB, RPL30, GSTO1, COX4I1, COX7A2, TMEM59, TUBA1A, FSCN1, WARS1, PKM, VPS26A, RPS27, UCHL3, TPI1, SHC1, RPL12, GABARAP,
UQCRC1, SEC31B, CAPZB, NAE1, AKR1C1, IFITM1, AHNAK, CAD, SNHG32, LAMP1, MIR1244-3, EIF3E, SPTBN1, QARS, NDUFS2, TENT5A, NRN1, CHPT1, EIF4B, LGALS3, MMP2, SERPINA3, DHX15, TMEM258, NDUFB3,
VAT1, COX7C, GNAS, RPL27A, LAMTOR5, PCBP1, UBL5, RPL7A, GARS1, GLUL, COX5B, UQCRH, OAZ1, BUD23, MT1F, LOC100505584, AHCY, AARS1, FTH1, SLC35E2B, AKR1A1, OTOR, SOD1, SERPINF1, ETNPPL,
ASS1, GTF2IP1, HADHB, B2M, QPRT, ATP5PD, RPS24, NOP53, CUTA, PLS3, NDUFA1, H3P6, ZFAND5, UQCRC2, TOMM20, PLOD3, VDAC2, RPS25, OAT, ADD3, CDC25B, VIM, CTSA, GSN, ASXL2,
PABPC3, CDH19, EEF1A1P9, RETREG1, RXRG, IARS2, NAP1L1, COX7B, RTN3, CCNI, COXFA4, DNAAF5, NXN, RPL31, DAZAP2, IL24, ETFB, RPL13AP6, SNRPC, DYNC1I2, HEXB, RBPJ, ADAR, ABHD14A, PTTG1IP,
HSP90B1, IFITM3, RPL19, FXR1, EIF3K, IFI30, BNIP3, ACAN, TECR, MT1X, GANAB, METRN, ACOT13, ECH1, MEST, ITM2B, RPS11, NDUFA13, RPL22, COX6C, LTA4H, PPIB, NQO1, RPS9, SEM1,
UBB, ATP5MF, LAPTM4A, RPS16, TGFBI, ATRAID, IFI16, SRP14, NDUFA3, PSMG2, ZNF395, YBX1, AKAP12, GPD1L, WDR12, EIF3L, SNX3, NDUFB1

Down-regulated or lower (307):
NRAS, NT5E, EIF3G, PCNA, CDK1, MCM3, HMGN1, DDX21, CYC1, HMGA2, TIMP3, PSMA7, S100A10, RIC8A, STRA13, BZW1, GTF2A2, HNRNPA2B1, UBE2S, SETP4, SRM, AP1S2, PITPNC1, TPM1, COPS3,
PSME3, RGS17, RPS15, RRM2, RPS3, CANX, CENPU, HSP90AB1, PSMC5, RAB5IF, RANBP1, ADRM1, RPS26, POP7, CCNB1, APIP, CMC2, MYL6, RBBP7, TUBA1C, SLC25A32, YWHAZ, DBI, SNRPG, DPYSL2,
GMNN, CAPRIN1, C1QBP, TARDBP, MRPL15, SNRNP25, TUBG1, CLIC1, PIMREG, LRRC59, PHF10, FXYD5, PSMA1, CYB5R3, CCT2, SLC25A5, HNRNPAB, HMGB1, ARPC5, NOP56, PRMT1, ATP5PB, SERPINE2, SLC39A6, TALDO1,
CYCS, IFNGR2, HDAC1, OLA1, AIMP2, SEH1L, UBE2C, VAPA, DYNLL1, BUB3, ST3GAL5, SPAG5, ZWINT, RAP1B, TMSB10, HYI, SDC4, MTHFD2, CAPN2, ARL6IP1, CORO1C, EBNA1BP2, RPS17, PSMD2, PSMA6,
PSMC3, PARK7, CSRP2, AXL, EEF1G, POLR3K, HSPA5, FHL2, RND3, SPTSSA, KRT18, UBC, CKS1B, COPS6, AIM2, TUBB4B, SLC38A2, PPIA, MEA1, CAP1, GNB1, RRM1, PLK1, MAPRE1, RHOC,
ILF2, PYGB, EHBP1, PSMD14, SH3BGRL3, LPXN, MAPK6, TSC22D1, FAM3C, LSM7, MAGEA6, ITGA10, EEF1B2, TMA7, PUF60, ILK, ARPC2, RPF1, MYL12B, PTS, CERS2, ENTPD6, SRSF3, ZMPSTE24, MYBL1,
ANXA1, HJURP, HSPA8, ARPC5L, RPS4Y1, CCT5, S100A11, ACTR2, DDX39A, PSMC1, RPL37, TSPAN13, CALM2, PTP4A2, PMP22, GCLM, UFC1, U2AF1, CHCHD3, TYMS, HPCAL1, H3-3B, CCDC86, CTSC, TNFRSF12A,
ACTR3, RAN, SRP9, HAT1, RCAN1, MGLL, NDUFB4, ATP1A1, IMP4, FSTL1, ZNF706, TUBA1B, SEPTIN2, TNPO1, ATP1B1, MELK, SELENOT, TNC, SET, TMX1, SMS, DRAP1, SLC25A15, TMEM147, ANXA2,
CAV1, TEX30, CDK2AP1, ANXA2P2, IMPA1, PPP1CA, GNG5, HMGN2, ECHS1, TMEM158, TMSB4X, PSMC6, PPP1R14B, NSA2, ZBTB38, HNRNPM, SPRY2, UBE2M, EIF5A, STRAP, BOLA2B, STARD7, ITPRID2, ANXA5, CAB39,
EMP3, MRTO4, PLP2, POP5, MOK, RAC1, EIF4A1, EIF2S3, SNRPB2, ACTB, TCEA1, ABCF1, TMED5, RPSA, RPL8, EIF5, PFN1, XRCC5, NPTX2, HMGA1, VOPP1, UBE2L3, AUP1, PPP2CA, RPS21,
SLC20A1, RPL11, MRPL39, TRIOBP, TUBB3, GULP1, PSMB7, DYNLT3, ADAM9, ATP1B3, CAMK2N1, EMG1, CDC20, LAPTM5, ARPC1B, SLC25A3, H4C3, SFRP1, BAMBI, POMP, TRMT5, CD59, BIRC2, WDR77, ACTG1,
IRAK1, ACTN1, BLOC1S5, LMNA, CCT3, TUBB6, FOSL1, EIF1, TIMM10, EIF6, PTBP1, DLD, SRSF2, CCND3, RPS18, ATP6V0B, SPATS2L, PTGES3, TAX1BP3, H2AZ1, STOML2, GLRX2, GNG12, TUBB, ENO1,
YWHAQ, MAGEA3, PBK, SRSF1, COTL1, HSP90AA1, WDR1
